Gene set: Mat1a KO mouse GSE63027 sample 2910
Species: Mus musculus
Database: Enrichr library Gene Perturbations from GEO
Study: GSE63027
Set type: genes differentially expressed after knockdown, knockout, mutation or overexpression of the named gene
Resource: http://www.ncbi.nlm.nih.gov/geo/

Up-regulated or higher (333):
Mt1, Saa1, Hddc3, Smoc2, Tpmt, Lum, Usp2, Nudt18, Orm3, Ggh, BC089597, Psma8, Rnase2a, Ccdc120, Crybb3, Nrep, Ugt2b37, Atp6v0e2, Nupr1, Fmn2, Cyp2b9, Trib3, Zfp105, Asns, Abcb1a,
Crygn, Slc43a1, BC023105, Parp16, Lpin3, Atp10d, Nqo1, Lect2, Nnmt, Zfp790, Mat2a, LOC624295, Vnn3, 1810055G02Rik, Supt16, Thnsl1, Adora1, Dmac2l, Sntg2, Hsbp1l1, Sec23ip, Fus, Acot10, Dmgdh, D17H6S56E-5,
Kbtbd11, Rab30, D1Ertd448e, Saa2, Abcc3, Inhbe, Cd14, Cxcl14, Nceh1, Ces2b, Stap1, Hsd3b2, B3galnt1, BC046401, Ppic, Osgin2, Slc17a3, Nipa1, Morc4, Tuft1, Ttc13, Mtmr11, Meiob, Slc16a13, 3110040N11Rik,
Ciart, Sae1, Smpd3, AI132709, Tmem120a, Psat1, Fhit, Ift140, LOC100048499, Pou2af2, 6820431F20Rik, Neb, Spink1, Capsl, Lyplal1, Nat8, Prelid2, Ntrk2, B230114P17Rik, Caprin2, H3c15, Treh, H2bc18, Chid1, Lpl,
Cfap96, Neat1, Tfb1m, Rhbg, Nme4, Ptrh1, Dedd2, Sult1e1, Gsta2, Ccp110, Pla2g7, Clic3, Slc20a1, Cyp17a1, Ces1g, Sap130, Gstt3, Mtnr1a, Lrp11, Vsig10, Tlr2, Slc22a3, Bmp4, Tmem237, Lcn2,
Abcg8, Nucb2, Zfp704, Hsd17b6, Dynlt1a, Ppp1r14a, Ca2, Gsta1, Lnx1, Per2, Slc38a3, Abca3, Apoc2, Lonrf1, Abcg5, Npdc1, Tmem184a, Exd1, Gyg1, Dhtkd1, Bag2, Pls1, Dnase1l3, Wwtr1, Crym,
Gpatch11, Aldh1b1, Obp2a, Slc23a1, Uap1l1, Cptp, LOC102635290, Cd36, Nrg4, Tmem139, St7, Plk3, Lratd2, Chchd6, Ngrn, Nop58, Cyp4a12a, Zcchc3, 2210016H18Rik, Fam229b, H2ac23, Gpat3, Extl1, Tchh, Dusp4,
Tppp, Eid2, Slc13a3, A430108E01RIK, Gpx7, Atf3, Acot9, H2-T7, Mvk, Nubpl, Vnn1, Abitram, Krt18, Dyrk3, Fzd8, Mapk1ip1l, Smim8, Pdzrn3, Ubiad1, Abhd2, Rnf39, Tstd1, Zmat1, LOC100504837, Cenpm,
Pspc1, Rbm45, Bex4, Timd2, Ptgds, Lars1, Ren1, Megf9, Tnfrsf22, Slc10a2, Hexb, Rps6ka1, Calml4, Acot11, Anxa2, Aqp4, Gpc1, Isoc2b, Plaat3, Asic5, Cd207, Mterf2, Nek3, Apoa4, Slc16a7,
Cyp4f16, Ildr2, Kcnt2, Omd, Fnip2, Tceal8, Slc16a5, Dsp, LOC102635020, Cenpq, Gstt2, Prxl2b, Tmsb15l, Nt5c3b, Slc2a5, Plet1os, Gda, Siral2, Mmd2, Spp1, Gdpd3, Cyp2d12, Myom2, Ttc39a, Syt1,
Cnnm2, Mpc1, 9030619P08Rik, Pxylp1, Niban2, Igfbp3, Ifi202b, Myh14, Ces2g, H2-T13, Slc66a1, Pcp4l1, Ces2c, Fst, Blm, Krt23, Poglut1, Ctse, Spa17, Fgf21, Cygb, Ifi27l2b, Tmprss2, Mafb, Krt8,
Dnph1, Il17rb, Arrdc2, BC018473, Dbp, Snhg11, Bckdhb, Bhlhb9, Adsl, Abhd1, Twf2, Cib3, Cyp2a5, Them7, Rdh5, Fam241b, Nrp1, Mfsd2a, Bdh1, Mt2, Gstm5, H2-T11-ps, Kifap3, Nampt, Chac1,
Rasgef1b, Prim1, Mogat1, Cyb561, A930018M24Rik, Amd1, Igsf11, Ppl, Ak7, Serpina5, Per1, Pcbp4, Nenf, Slc39a2, Src, Txndc16, Catsperd, Hmgn2-ps1, Slc51b, Igsf23, Noct, Rarres1, Apcs, Dynlt2b, Paip1,
Adamts7, Gpcpd1, Blnk, Eid1, Enpp2, Tmem87a, Morn2, Golm1

Down-regulated or lower (265):
1700066M21Rik, 2310058N22Rik, 2810408I11Rik, 3110045C21Rik, 4633401B06Rik, 4833420G17Rik, 6430706D22Rik, 9630013D21Rik, A1cf, A830052D11Rik, Abcb11, Acot1, Adgrf1, Adh4, Adh6-ps1, Adi1, Afg2b, AI607873, Akr1c19, Aldh3a2, Ang, Anxa5, Apol9b, Arf5, Arhgap26,
Armcx3, Asl, Tat, Atp11a, AW987390, Bcl7c, Bpnt1, Bst2, C1galt1, C6, C730036E19Rik, Cadps2, Camk1d, Camk2b, Carmil1, Ccl27b, Ccnf, Cd300ld, Cd52, Cd59a, Cd5l, Cd9, Cela1, Cenpl, Ces1d,
Ces1e, Ces1f, Ces4a, Cfap126, Chka, Chp1, Cimip3, Clec2h, Clec7a, Col5a3, Colec12, Coq8a, Crlf2, Cry1, Csad, Ctss, Cxcl9, Cyp26a1, Cyp2c29, Cyp4a10, Cyp4a14, Cyp7a1, D18ERTD232E, D9Wsu90e, Daglb,
Dclk3, Dct, Defb1, Dnase2a, Dop1b, Dpy19l3, Drc8, Dubr, Dusp1, Dusp23, Ech1, Efna1, Elovl2, Elovl3, Elovl6, Erdr1x, Etnppl, F630007L15Rik, Fabp5, Fahd1, Fam241a, Fam25a, Fasn, Fmnl2, G6pc1,
Gale, Gas5, Gatm, Gbp2, Gbp3, Gbp6, Gbp8, Gdf10, Glb1, Gm11772, Gm17753, Gm20319, Gm2788, Gm2a, GM3601, Gm5817, Gm7334, Gm8203, Gramd4, Grk5, Gstm6, Gvin1, H1f2, H2-Q6, H2-Q7,
H2az1, Hacl1, Hsd3b3, Hsd3b5, Hsd3b6, Hspb1, Hspb6, Iah1, Id4, Ide, Ifi204, Ifi209, Ifi211, Ifi27, Ifi27l2a, Ifi44, Ifit2, Igfbp1, Il2rg, Irf7, Irf9, Jpt2, Klrk1, Lactb, Leap2,
Lhx6, LOC100504949, LOC100505027, Lrit1, Lrit2, Ly86, Lyve1, Mal2, Gck, Mat1a, Mbl2, Mid1ip1, Mindy2, Mndal, Moxd1, Mup3, Naip2, Nfil3, Nrn1, Oasl2, Ociad2, Ormdl3, P4ha2, Paqr9, Pctp,
Perp, Pex39, Pglyrp2, Pigx, Pipox, Pla1a, Pla2g4b, Pnpla3, Pnpla5, Ppbp, Ppm1b, Ppp1r3b, Ppp1r3e, Proca1, Prox1os, Pstpip2, Pttg1, Qpct, Raet1a, Reck, Rgs1, Rgs3, Rnf125, Rpgrip1, Rpl17,
Rsad2, Rsph3b, Rtp4, S100a8, S100a9, S1pr1, Saa3, Sc5d, Scd1, Scnm1, Sdr9c7, Selenbp1, Serpina12, Serpina6, Serpina7, Serpine2, Slc35g1, Slc39a10, Slc41a2, Slco1a1, Snhg6, Snhg8, Xdh, Sord, Spdyaos, Spsb4,
Srd5a1, Srgap3, Sstr2, Sugct, Susd4, Me1, Tedc2, Tff3, Tgtp1, Tiam2, Tjp3, Tk1, Tm6sf2, Tmem243, Tmem254, Tmem267, Tmem98, Trim30a, Trim30d, Trub1, Ttc27, Ttc38, Tubb2a, Ugt2b38, Uqcc5,
Uqcr10, Vegfb, Zap70, Zbtb18, Zdhhc14, Zfand4, Zfp180, Zfp386, Zfp696, Zfp707, Zfp758, Zfp945, Zfp958, Zfp994
